Organism: Homo sapiens
Source: Enrichr library LINCS L1000 Chem Pert
Set type: genes differentially expressed after treatment with a drug or compound
Resource: https://clue.io/

Up-regulated or higher (166):
AAMDC, AASS, ABI2, ABI3BP, ABR, ADCY2, ADH5, AKR1C2, AKT1, ALDH1L1, ALDH3A2, APOE, APOOL, ARHGEF3, ARID4B, ARID5B, ASRGL1, ATOSB, ATP1B1, ATP2B3, ATP2C1, ATXN10, BARX1, BATF, BAZ2A,
BRD3OS, BTF3P11, C11orf71, C2CD5, C5, CACNA1D, CAPN10, CASP6, CAV2, CBFA2T2, CBLL1, CCDC144A, CCDC30, CCDC59, CCL25, CCND1, CCR9, CDC20, CDC40, CDH3, CDHR1, CDK13, CDKN2D, CEP76, CHAC1,
CHRDL1, CLPX, CMAS, COIL, COPS8, CPD, CRISP1, CRTC1, CRYGB, CXCL11, CYLD, CYP2E1, DAPK1, DBH, DCAF10, DCAF6, DDX18, DDX31, DICER1, DLGAP4, DNMT3L, DSG2, DTL, DUSP22, DYNLT3,
EDA, EI24, EIF1AX, ENTREP3, EP400, EPOR, ERLIN1, EXOSC4, FAM53C, FBXO11, FOXC2, FOXM1, FUT1, GALR1, GAPDH, GCLC, GMDS, GNB5, GNG5, GNL3L, GRIK1, GTF2H2B, GUF1, HAVCR1, HLF,
HNF4G, HOMER2, HUS1, IGF1R, IGHM, INF2, ITGB1BP1, JPT2, KCNMA1, KIF18B, KIFC3, LAP3, MAGOHB, MAIP1, MARS1, MNAT1, MOCS2, MPC2, MYCBP2, NABP1, NAXD, NOTCH1, NPM1, NPR1, NPRL3,
NPTN, NR0B1, NR0B2, NR3C1, P4HA2, PATJ, PCNA, PIH1D1, PKP3, PLCE1, PPFIBP1, PPP1CA, PRAF2, PRCP, PRPF18, PTK2B, RELB, RPAIN, RTN3, SCCPDH, SLC27A3, SMC1A, SOS2, SYNGR3, SYTL2,
TALDO1, TANC2, TBC1D1, TCP10L, TCP11L1, TG, TGFB2, TRIM13, UBQLN2, UTP14A, VWA7, WASHC3, YME1L1, ZNF148, ZNF329, ZNF512B

Down-regulated or lower (228):
ELMO1, C2CD2, GRK3, CDC123, ARSL, COL11A1, CDC42EP3, GPR25, FXYD3, NIBAN1, ARRB2, DEGS1, BTN3A1, DBT, ABCD1, B9D1, CD86, ASTN1, CDC14A, ARHGDIB, LSR, GPX7, C2, EED, ASB1,
CES3, ALPL, DNAH17, EVA1B, NOP14-AS1, PTPRC, ZC2HC1C, AP4S1, PIP4K2B, CDKL5, CLEC5A, WASF3, ANKRD27, ASS1, GATA3, BOP1, BCL6, RPN1, ADGRE3, GUCA2B, GUCY1A2, CDC16, DENND5A, PAFAH1B3, ACOT13,
DHRS2, CSGALNACT2, CLIC3, RETREG2, SATB1, FBXW4P1, EIF4G1, TOP2A, CLDN9, LRRC41, GTF2H5, ADCY1, ATP8B4, GMPR2, NENF, ARHGEF10, HROB, ARL1, CHST3, CDHR5, AMH, ADGRB3, ANXA3, ALOX12, PRKACA,
CHD3, KIFBP, SLC37A4, GRN, BCL7A, ARMC8, FUBP1, DRD1, CAMK2G, TGFBR2, ALAD, ATF7IP, GUK1, ARMCX5, FGFR2, DDOST, CYB5B, ARSB, RAB27A, CIB2, CRYAB, EPHA4, CRB1, BCLAF1, ITGB5,
GNB3, JMJD6, ZNF821, FRAT1, POLG2, CYP1A1, APAF1, H2BC9, PSME2, GABRG2, CCDC33, TOR1A, AHNAK, CYP2C9, IKBKE, DBN1, AAGAB, CETP, CADM4, SACK1E, COL10A1, ATP7A, ATP5MJ, LAGE3, ACTR5,
CIAO3, GPLD1, RMC1, DUSP3, CASP10, ARHGEF2, ADRB2, ADAM5, GFI1B, DLX4, KHDC4, ACTB, DYNLL1, HAMP, SDHB, CLTCL1, GNAS, ANKRD36BP2, HPGDS, CACNB1, PIGB, CHRNA4, FKBP1A, H2AZ2, ATP6V1D,
COA1, EGFR, DCAKD, PPP1R13B, HIF1AN, CAPRIN1, ABHD2, DOT1L, TMEM268, CD47, ANXA5, BABAM2, BLK, H2BC5, KIF14, CDH18, FLJ11292, CENPA, DNAJC1, GCAT, LYRM1, AMD1, CHD9, CALR, FAM215A,
DPF2, CBLB, EIF5A2, COPE, COL5A1, FRAT2, GMIP, FCAR, CNTLN, COL1A1, MYL9, CD84, COL4A6, FERMT2, HCG4, GOLGA7, ATRX, IL1B, GPATCH3, ARF1, CD6, TIMM17B, DDX17, NT5DC2, H2AC8,
ARHGAP25, FOLH1, NTRK2, OXCT1, FGF18, CTTN, FLAD1, HLA-DRB6, GTF2A1, DHX34, STAT5B, DAXX, HMGCS1, LINC00574, C22orf31, CHL1, GTPBP4, ADK, ARHGEF40, GK, CDC25A, GABRA5, APPBP2, CPS1, DSCC1,
BCAT1, ANK3, ARMC9

Set: CPC006 A375 24H-perhexiline maleate-10.0
